Organism: Homo sapiens
Source: Enrichr library LINCS L1000 Chem Pert
Set type: genes differentially expressed after treatment with a drug or compound
Resource: https://clue.io/

Up-regulated or higher (131):
GPR161, L1CAM, PCBD1, KLHL22, ITGA2B, ZNF839, WASHC3, ZNF362, RAD50, SNX11, CBX3, ZNF787, ZSCAN12, KCNQ1, CNOT4, PRNP, PAX4, SYNRG, WNT7A, ZYX, PHKA1, KLHL9, SMC3, IPO7, BTBD8,
LRP3, LMO4, IMPG1, NRXN2, ATF1, KIF22, PLPBP, ETS1, TADA3, ZNHIT2, ALG12, CEP104, ZNF783, MPZL1, NRIP3, WSB2, LRFN4, ZNRF4, NRF1, ZZEF1, ELOVL6, IL6ST, MAT2A, HSPG2, NPAS2,
ZSCAN16, CEP76, PLCE1, FAM234B, FOXN3, MTMR1, ABCB6, TRAPPC6A, BNIP3, ZNHIT6, ZP2, ADAM12, CPOX, GNA11, ACTL7A, TMEM62, ZNHIT3, CCND2, REEP4, ITGB1BP1, IDUA, PNP, MOG, BRD3OS, IGHMBP2,
KCNF1, TAPBPL, IFNAR1, ZNF329, P2RY13, TGFBR2, KCNS1, PRPF18, WFDC8, ST6GAL1, LSM14A, DTNB, KAT8, LRTM1, MARS1, CTNNAL1, YME1L1, RGS17, ARHGEF12, ZNF84, LIMCH1, CPD, ZNF79, POLR1HASP, ZNF33B,
KLHL26, TNFRSF9, HNRNPH3, IFT81, KATNA1, LHX1, APAF1, ST8SIA2, PCSK2, OGFOD1, ZNF93, HDAC6, ADAMTS8, PKLR, IDS, DNMT1, SFRP1, EI24, ZRSR2, ZNHIT1, PAIP1, CXCR5, WSB1, ACD, KDM4A,
TAF1A, PCNA, PSG3, ZPBP, TJAP1, CA4

Down-regulated or lower (119):
SPAG7, GAPDH, CSTF1, RPL39L, CD6, GGA1, PRKAR1B, EDN2, CDH2, TIPARP, AGBL2, CHIC2, HRH3, FAM120A, ABCC3, LSR, CDKN1A, COLGALT2, GNAI3, CEP135, CYB5R4, DHRS12, TRAM1, NXT1, STK10,
XBP1, ELAVL4, CNIH4, CRB1, GTF3C2, AKR1C1, MELK, PRCP, AKT1, RFNG, COQ8A, CCL18, TMEM259, ZNF813, CHD4, HDLBP, PRKAR1A, NET1, AP3S2, COL8A1, MPC1, HSD17B12, TP53BP1, CSH1, CXCR3,
CDK2, KDELR2, DHRS2, ZNF862, BORA, ATP7A, EHMT1, ACACB, HCG4, DECR1, CENPM, FNDC4, SLC35F6, ADGRF5, ESRRA, CRISP1, CREBBP, PPP1R17, EGOT, CALM1, EDNRB, C14orf93, BUB1, ZNF287, CSGALNACT2,
STIMATE, CDKN2D, HYOU1, CDC6, JMJD6, FXR1, FAIM, DEXI, DCK, PTGER4, LOXL1, EPB41L2, CCDC59, CPSF1, DOCK2, CD58, ARTN, C6orf62, PUM2, ARID5B, GADD45A, C2orf72, CALR, C11orf71, ADM,
GABRB3, BABAM2, ERG, ADCY2, RECK, DAZAP1, STAMBP, DDX3X, CDC37, C1orf159, MAPKAPK2, CDH4, PPIG, ADSS2, MAST2, PSMD9, FMO2, MYDGF, NOTCH1

Gene set: CPC002 HA1E 24H-d-64131-10.0
